# CRCGN009_HEPG2_24H:D13

Organism: Homo sapiens
Source: Harmonizome dataset Carcinogenome Chemical Perturbation Carcinogenicity Signatures
Set type: small molecule perturbation
Association: gene-small molecule perturbation associations by differential expression of gene following small molecule perturbation
Measurement: gene expression by L1000 assay

acrolein 40.8 um perturbation at 24 h in HEPG2 (Carcinogenome)

Increased expression (27):
- LCN2 (lipocalin 2)
- E2F2 (E2F transcription factor 2)
- RPL39L (ribosomal protein L39 like)
- C2CD2 (C2 calcium dependent domain containing 2)
- CCNF (cyclin F)
- ATP11B (ATPase phospholipid transporting 11B (putative))
- CHN1 (chimerin 1)
- RPP38 (ribonuclease P/MRP subunit p38)
- GSTZ1 (glutathione S-transferase zeta 1)
- INPP4B (inositol polyphosphate-4-phosphatase type II B)
- MEF2C (myocyte enhancer factor 2C)
- BLMH (bleomycin hydrolase)
- PPARG (peroxisome proliferator activated receptor gamma)
- SMARCD2 (SWI/SNF related BAF chromatin remodeling complex subunit D2)
- MAMLD1 (mastermind like domain containing 1)
- KIFBP (kinesin family binding protein)
- CXCL2 (C-X-C motif chemokine ligand 2)
- IKZF1 (IKAROS family zinc finger 1)
- ADAM10 (ADAM metallopeptidase domain 10)
- MTA2 (metastasis associated 1 family member 2)
- TIAM1 (TIAM Rac1 associated GEF 1)
- FCHO1 (FCH and mu domain containing endocytic adaptor 1)
- JADE2 (jade family PHD finger 2)
- ABCC5 (ATP binding cassette subfamily C member 5)
- CEP57 (centrosomal protein 57)
- SQOR (sulfide quinone oxidoreductase)
- HEBP1 (heme binding protein 1)

Decreased expression (21):
IARS2, ST6GALNAC2, TARBP1, DNAJA3, TLR4, NT5DC2, SLC5A6, ISOC1, LDHD, ZNF586, PCNA, EIF5, TM9SF3, TLCD3A, CCNB1, SLC7A5, DHRS7, PTPRK, GABARAPL2, REEP5, GOLGA4
